Organism: Homo sapiens
Source: Harmonizome dataset LINCS L1000 CMAP CRISPR Knockout Consensus Signatures
Set type: gene perturbation
Association: gene-gene associations by differential expression of gene A following perturbation of gene B
Measurement: gene expression by L1000 assay

Increased expression (250):
SSBP2, BMP4, MAP7, HOXC6, ZBTB18, CD320, CTBP2, MBOAT7, TPD52L1, ANPEP, TSPYL5, IRX5, TXLNA, PTP4A2, PF4, FST, POLG2, QPCT, SOCS2, ALDH2, TMEM158, TFF1, NTS, SCAND1, PRKAR2B,
LMNB2, TSPO, DGKZ, TOB1, MYBL1, LRCH4, JCHAIN, FIS1, CLU, PFKM, PROM1, PKP4, CIRBP, TBC1D9, ALCAM, CA12, SLC38A1, BTF3P11, EIF3B, UBE2S, POLR2I, SCUBE2, MZB1, GNG12, CPB1,
P3H2, PPBP, TGFBI, SERPINE2, SKIC2, DNAJA3, CA2, FZD2, SHMT2, ATG101, MMP9, CYBA, PAX5, WDTC1, PDE10A, PPP1R3C, IGFBP2, BLNK, CXCL12, AUTS2, OLFM4, APMAP, PCP4, INTS1, ARHGAP29,
CD9, LTBP4, TCL1A, NT5DC2, HOXC10, CD79A, MOK, CYFIP2, NADK, ATG2A, ADO, SPRY2, GTSE1, MMP3, PRKCSH, SNCA, ARPC4, TIMM22, MRPL28, ABCF3, MAD1L1, CRISP3, ATG4B, SORL1, CST3,
CRYM, COMP, UBE2M, RNPS1, DVL1, HYI, TMT1A, BAX, HK2, MLST8, PLEKHF2, ATP2A3, HNRNPM, FASN, ABCA2, BANK1, ITGA2B, TRIM28, IRF4, HMG20B, KLHL21, AURKAIP1, LY75, DACH1, TNFRSF14,
P4HB, CSK, VPS51, RUBCN, AURKB, CCDC28B, CRIP2, PRR14, G0S2, DBF4, GPI, AP2M1, BRCA1, ESR1, BCAT2, H1-0, RAP1GAP2, FBXO5, VTCN1, GALNT7, POU2AF1, AMPD2, WASF1, PLAAT3, LTBP2,
PTGS2, CBFA2T3, CEMIP, CLASRP, COL9A3, TNK2, ARMCX2, HMGCS2, FBXO21, CCNF, CDKN1C, BCL7A, AKR7A3, NRGN, LGALS1, LTF, ADAM9, CDCA8, FBXW12, LCN2, ACTN4, LYPLA2, FBP1, FAM168B, SCGB2A2,
POLE, MUC1, MYBL2, PNKP, LAMP5, PDZD8, LEPR, ATP8B1, SLC17A9, CLTB, WDR43, RNF126, POLR2E, H2AJ, VPREB3, SCGB1D2, AP2S1, SCARB1, ACOT7, DSE, HBD, HBB, CRLF1, ATP13A3, NOTCH2,
SOX12, GBE1, SOCS1, GSTP1, HHEX, PHF20, ISYNA1, BCL2L1, EML3, MB, PYGL, PRR7, MYCL, KLC2, EPHB6, LYZ, CD22, NOAZFP, MAGEF1, CD40, JAG2, CFP, LDOC1, ASB6, PTMS,
NPY1R, SLC4A2, PTPA, TCN1, NOTCH2NLA, CCNB2, PNPLA6, PAK4, TWF2, ZNF160, HNRNPA0, PTGER1, DCAF15, PDCD4, CDR2L, TMEM131, FARP1, BANP, CDK11A, GOLGA8A, PTK2, MYB, LSM5, ZNF329, JMJD7

Decreased expression (249):
IFI44L IFIT1 IFI27 IFI44 OAS1 ISG15 OAS2 RSAD2 CXCL10 IFI6 GNAS MX1 HERC6 LAMP3 IFIT3 OAS3 SPARCL1 HOPX CFI USP18 VSIG4 TNFSF10 MS4A4A CD93 IFITM1
CADM1 C1QA MYBPC1 XAF1 HERC5 CD163 ABCG2 RIGI AKR1B10 C1QB CLEC2B IFIH1 S100A7 RPS4Y1 GIMAP6 C1S NEBL A2M CXCL11 HNMT RGCC TSPAN7 KRT6A RARRES1 HMGCS1
GBP1 IFIT5 GIMAP4 SERPINB8 S100A2 LAMC2 MPZL2 MYO1C C3 KIFAP3 KYNU CCL4 PSMD10 LPAR6 SNX10 TDRD7 SELENOP PRDX4 EFNA1 ACTA2 DDX60 FXYD3 F3 SLPI IFIT2
ATF3 AQP1 TRIM22 OLR1 PHF11 EGFL6 COL5A2 NCOA3 GBP2 EIF1AY TGFBR3 ISG20 CD53 MS4A6A CD69 OASL RTP4 PI3 SERPINA3 GZMA C3AR1 IGF1 NUDT9 CD14 F2RL1
LMO3 SLA MX2 RNASE1 EXOC5 ALDH1A3 LGALS3BP ACTA1 IFI16 FABP7 CX3CL1 SPRR1B MSX1 ACTG2 KLHL41 TIMP3 ANOS1 KRT5 LAIR1 SP110 IFI35 ASPN ANXA1 BAG2 TFPI
PDLIM1 EMP1 PALMD LCP2 RALB MGP SLN SLC35G2 SPATS2L CASP7 SIGLEC1 PIEZO2 CD200 GPR171 COMMD3 IFITM3 ABCA8 PDLIM3 STOM ERGIC2 TMEM230 FRZB SLCO2B1 REEP5 FERMT1
COL15A1 TTN RGS1 NEDD9 GIMAP5 TANK CAMK2N1 PDE4B CX3CR1 DOCK4 FABP5 SPARC IL33 SORBS1 ASAP1 F8 PARP12 ARID4A KLF6 INAVA TAF9B ALOX5AP CLDND1 CRABP1 MXRA5
ITGA6 ME2 TNNC1 DCN PLAU SELE DMD ZFP36 AREG ARHGEF3 MAN2A1 LRRC17 CDH5 SLC2A5 SMPX CSF1R BAMBI RNF14 OLFML3 CCL8 PTN ABLIM1 MYOT AK4 RANBP9
ARHGEF6 XPO7 IRF9 SERPINF1 SLC47A1 MYL1 DES MSR1 MCL1 S100A9 CPM GPR65 TMEM176B TUBB2A PLN MTUS1 S100A10 MKNK1 LDB3 HSPB8 CD99 SAMD9 SCEL HSP90AA1 SCGB1A1
PEG3 ADAR COLEC12 UFC1 PDLIM5 VSNL1 APOLD1 APOL6 PLSCR1 KDM5D DHRS9 ALDH7A1 DAPK1 HTR2B MYL2 FRMD4B MPDZ PGBD5 IL1RN F13A1 AMACR RPS6KA3 CKM IFITM2

Set: CD52
CD52 molecule.  (NCBI Entrez Gene Database, 1043)
Link: https://ncbi.nlm.nih.gov/gene/1043
